Gene set: CPC009 A549 24H-BRD-K97534490-10.0
Species: Homo sapiens
Database: Enrichr library LINCS L1000 Chem Pert
Set type: genes differentially expressed after treatment with a drug or compound
Resource: https://clue.io/

Up-regulated or higher (88):
HLF ADAM12 ARSD ZNF93 QKI DTX2 ARMH3 CLCN7 ADRA1A CASP1 CD84 KCNJ14 PPIL2 HTR5A FAM50A ECEL1 PHKB PRKX IL16 HAVCR1 ACAA2 BAIAP2 DCAF6 DLEC1 CCL17
CACNA1C CPSF7 KRT4 IL15 ITGA2B CDC40 ZNHIT1 BAX NUP210 KCNJ13 ATXN2L MTMR7 MAP2K7 NCR3 TAF4 NIPSNAP1 MEIS3P1 TFDP2 BAHCC1 AURKA TAX1BP1 HOMER2 SH3BP5 FN1 CLPX
PPP2R5D AKAP13 ATP2B1 ALG12 NPC1 AFF1 BAZ2A CCDC106 PRC1 B3GALT2 FOXC2 PRDM1 CDK10 DECR2 ZRSR2 VIPAS39 ASIC2 NPR1 KARS1 FAM234B NBR1 ITPR1 CTRB2 EAPP HEBP1
ARHGAP33 ITGA4 HLTF BMP7 MAP2K2 LRFN4 GPR153 GCAT DTNA ZNRF4 CCL18 COPZ1 CCDC30

Down-regulated or lower (71):
RPP38, PSMA7, ARID1A, CLN3, EPB41L1, CLEC16A, B3GALT1, ITGA2, CRY2, AKR1C1, APOOL, BRCA2, CASKIN2, TRAPPC3, GABRP, TP53BP2, ACRV1, DVL2, ELAVL4, HCG4B, C14orf93, PMAIP1, DUSP4, PTPRF, SESN1,
AGK, KDR, ARHGAP35, GM2A, ATP6V0E1, ADAM3A, LAGE3, AMT, ASGR2, BLK, C2orf72, PPP1R17, MELK, ATP2C1, APOC4, USP14, TDRD3, ADCY1, CRB1, ATXN7L1, DUSP10, HK1, DHX9, HTATSF1, QTGAL,
FMO2, AMPD2, GRB10, MYL9, DUSP1, PGM1, FLJ42627, PROS1, ATRX, BIRC3, CCL18, COX7B, TM9SF3, ADCY2, GTF2E2, IGFBP1, RAB27A, ASH1L, LSR, ACOX1, AP3S2
